Set: LJP006 PC3 24H-XMD-1150-10
Species: Homo sapiens
Database: Enrichr library LINCS L1000 Chem Pert
Set type: genes differentially expressed after treatment with a drug or compound
Resource: https://clue.io/

Up-regulated or higher (100):
- ABAT (4-aminobutyrate aminotransferase)
- ABCA8 (ATP binding cassette subfamily A member 8)
- AGR2 (anterior gradient 2, protein disulphide isomerase family member)
- AGT (angiotensinogen)
- ALDH1A1 (aldehyde dehydrogenase 1 family member A1)
- AMFR (autocrine motility factor receptor)
- ASMTL (acetylserotonin O-methyltransferase like)
- ATP8A1 (ATPase phospholipid transporting 8A1)
- C21orf91 (chromosome 21 open reading frame 91)
- C6 (complement C6)
- C7 (complement C7)
- CADM1 (cell adhesion molecule 1)
- CALCA (calcitonin related polypeptide alpha)
- CCDC85B (coiled-coil domain containing 85B)
- CCP110 (centriolar coiled-coil protein 110)
- CD38 (CD38 molecule)
- CDH17 (cadherin 17)
- CDKN1A (cyclin dependent kinase inhibitor 1A)
- CEACAM6 (CEA cell adhesion molecule 6)
- CITED2 (Cbp/p300 interacting transactivator with ED-rich tail 2)
- CLDN10 (claudin 10)
- COLEC11 (collectin subfamily member 11)
- COQ8A (coenzyme Q8A)
- CPM (carboxypeptidase M)
- CRISP3 (cysteine rich secretory protein 3)
- CYFIP2 (cytoplasmic FMR1 interacting protein 2)
- DAPK1 (death associated protein kinase 1)
- DDAH1 (dimethylarginine dimethylaminohydrolase 1)
- DDC (dopa decarboxylase)
- DENND2D (DENN domain containing 2D)
- DKK3 (dickkopf Wnt signaling pathway inhibitor 3)
- DNAJC6 (DnaJ heat shock protein family (Hsp40) member C6)
- EDN1 (endothelin 1)
- EGR1 (early growth response 1)
- ESRRG (estrogen related receptor gamma)
- ETV5 (ETS variant transcription factor 5)
- FAM117A (family with sequence similarity 117 member A)
- FGB (fibrinogen beta chain)
- FGFR3 (fibroblast growth factor receptor 3)
- FOLR1 (folate receptor alpha)
- FSD1 (fibronectin type III and SPRY domain containing 1)
- GNA15 (G protein subunit alpha 15)
- GRB14 (growth factor receptor bound protein 14)
- GRIA2 (glutamate ionotropic receptor AMPA type subunit 2)
- H1-2 (H1.2 linker histone, cluster member)
- H2AC11 (H2A clustered histone 11)
- H2AC6 (H2A clustered histone 6)
- H2BC21 (H2B clustered histone 21)
- H2BC4 (H2B clustered histone 4)
- H2BC8 (H2B clustered histone 8)
- HEPH (hephaestin)
- HERC5 (HECT and RLD domain containing E3 ubiquitin protein ligase 5)
- HERC6 (HECT and RLD domain containing E3 ubiquitin protein ligase family member 6)
- IFI6 (interferon alpha inducible protein 6)
- IFIT1 (interferon induced protein with tetratricopeptide repeats 1)
- ISG15 (ISG15 ubiquitin like modifier)
- KLF5 (KLF transcription factor 5)
- LAMP3 (lysosome associated membrane protein 3)
- LGALS4 (galectin 4)
- LGR5 (leucine rich repeat containing G protein-coupled receptor 5)
- LYN (LYN proto-oncogene, Src family tyrosine kinase)
- MAPRE2 (microtubule associated protein RP/EB family member 2)
- MMP1 (matrix metallopeptidase 1)
- MPP1 (MAGUK p55 scaffold protein 1)
- MS4A1 (membrane spanning 4-domains A1)
- NR4A2 (nuclear receptor subfamily 4 group A member 2)
- NTS (neurotensin)
- OAS1 (2'-5'-oligoadenylate synthetase 1)
- ORM1 (orosomucoid 1)
- P2RX5 (purinergic receptor P2X 5)
- PBXIP1 (PBX homeobox interacting protein 1)
- PCDH9 (protocadherin 9)
- PEG3 (paternally expressed 3)
- RGL1 (ral guanine nucleotide dissociation stimulator like 1)
- RGS4 (regulator of G protein signaling 4)
- RHOBTB3 (Rho related BTB domain containing 3)
- RPL37A (ribosomal protein L37a)
- RSAD2 (radical S-adenosyl methionine domain containing 2)
- SATB1 (SATB homeobox 1)
- SCG2 (secretogranin II)
- SECISBP2L (SECIS binding protein 2 like)
- SERINC5 (serine incorporator 5)
- SLC37A4 (solute carrier family 37 member 4)
- SLC4A4 (solute carrier family 4 member 4)
- SNHG14 (small nucleolar RNA host gene 14)
- SSBP2 (single stranded DNA binding protein 2)
- ST3GAL5 (ST3 beta-galactoside alpha-2,3-sialyltransferase 5)
- STAR (steroidogenic acute regulatory protein)
- STMN2 (stathmin 2)
- TBX2 (T-box transcription factor 2)
- TDO2 (tryptophan 2,3-dioxygenase)
- TENT5A (terminal nucleotidyltransferase 5A)
- TFF3 (trefoil factor 3)
- TMEM47 (transmembrane protein 47)
- TMT1A (thiol methyltransferase 1A)
- TUFT1 (tuftelin 1)
- TXNIP (thioredoxin interacting protein)
- VSNL1 (visinin like 1)
- ZEB2 (zinc finger E-box binding homeobox 2)
- ZFP36 (ZFP36 zinc finger CCCH-type)

Down-regulated or lower (56):
ACAT2, ACTN1, CA12, CD44, CDH3, CNIH4, CRABP2, CX3CL1, CXCL14, CXCL8, CXCL9, DHRS3, DST, FEZ2, FN1, FSTL1, GNAS, GOLT1B, IGFBP3, IKBKE, IL1B, KANK1, KIF14, KRT8, KRT81,
LOX, LSM5, MAP4K4, MDK, MFAP2, NBN, NES, NIBAN1, NVL, PIP, PLAT, PRNP, PSMB8, PSMB9, PTGS2, PTN, RAD23B, RAD51AP1, RGCC, S100A4, SCD, SLC16A3, SMAD1, SOX11, TFAP2B,
TNIP1, TPBG, TRIP6, TSEN2, VEGFA, ZDHHC6
